Gene list: GSK3A KD human GSE35200 sample 209
Species: Homo sapiens
Database: Enrichr library Gene Perturbations from GEO
Study: GSE35200
Set type: genes differentially expressed after knockdown, knockout, mutation or overexpression of the named gene
Resource: http://www.ncbi.nlm.nih.gov/geo/

Up-regulated or higher (319):
NDUFB4, ADSL, AHCY, HPRT1, MGST3, NDUFB8, TWIST1, RTN4, TCEA1, RPL21P119, B4GALT3, FBL, LAT2, CORO1A, CKS1B, RNH1, UBE2S, H4C3, PHB2, AGPAT5, AP2S1, IARS1, NDUFS5, UBE2L6, SSR4,
ATP1B3, ALDH9A1, ADA2, ERP29, MDH1, CX3CR1, LSM8, GLRX5, HMGB2, SRM, RPL29P5, TMA7, DHCR24, EI24, TNFRSF21, CLNS1A, ATP5MC3, DPYSL2, EEF1D, HMGN2, SLPI, SHMT2, NEDD8, RAB13, SPCS2,
TRMT112, ACTN1, CDK4, MRPL3, ATRAID, PHGDH, UXT, SMYD3, GMFG, TIMM8B, APOC2, TMED10, EEF1DP1, NPM1, NDUFS2, RRAGA, CCNB1, PPIB, PSMB10, GSTK1, NME1-NME2, TIMP3, PSMA4, PDIA3, SLC39A14,
COX7A2L, SSR2, COXFA4, CD70, CEBPB, CD99, POLR2J, PSMB8, CREB3L2, TFRC, CD63, SLC7A5, YWHAQ, TRIB3, ARMCX6, ROBO1, RPL18A, BASP1, FABP5P2, LST1, CLIC1, HSPA5, EEF1B2, COTL1, EPRS1,
RNASE2CP, DDOST, OXA1L, DECR1, HAX1, CDC20, TSPO, SNRPD2, LSM6, SSBP1, ASS1, TYROBP, RNF139, SEM1, DAZAP2, ARPC5, CDC42SE1, SAMHD1, EVI2B, UQCR10, CLIC4, LY86, ATP5MC2, ELOC, UXS1,
GNG10, PSMA5, PARL, HLA-B, NDUFA13, PSMA1, RPS6, PPA1, IFITM1, SLC38A2, PCK2, NSMAF, RPL5, S100A4, RPL36, CHI3L1, MANF, PUDP, ARL6IP1, PMAIP1, WARS1, CBX6, SETP4, LOC728900, RPS28P4,
DYNLRB1, UBE2C, C6orf120, ARPC3, RPS26P25, RRM2, CSTA, RPL6, C1orf54, RPS16, ARL6IP5, RPSA2, MEF2C, EIF3E, AHSA1, RPL14P1, MTCH1, PABPC4, ALOX5AP, RPS21, CARS1, PSMB9, CCT5, IFITM2, AIF1,
MFSD1, SMC1B, ATP6V1F, IFI16, NDUFA3, EIF4EBP1, COX7C, APEX1, CKS2, PPCS, RBMX, AP1S2, BEX3, EGR1, PRMT1, TUBA1A, AMMECR1, RPS23, RPL12, SARS1, RRS1, MORF4L2, CUTA, FOS, HADHA,
CTSC, GSTP1, BZW2, FCGR1A, NME1, ATF4, BUB1B, RPL4, TMEM258, RPS7, DOCK2, RPL10A, RPL17, PRAME, RPL35, HSD11B1, ATP5F1E, SPCS2P4, HYOU1, SF3B5, H1-10, MARS1, BOLA2, MCTS1, RPL28,
CHMP2A, EIF3CL, ITGB2, SET, RAC1, RPS14, PBX3, SHCBP1, TUBA1C, TREM2, COMMD8, RPS25, ACTB, PECAM1, SERPINF1, RPS29, IFITM3, H2AZ1, NDUFS6, SLC25A6, MLEC, H1-0, RAN, PDCD6IPP2, MYDGF,
SLIRP, DAD1, AGT, CCND3, NIBAN1, PTTG1, PBK, FCGR1BP, QSOX1, HNRNPA1, PSAT1, IL10RB, RPL13AP6, OLA1, RPS4X, LIPA, VPS28, FCER1G, SEC11A, ANP32B, EDF1, SLC38A1, TOMM20, S100A6, HLA-C,
RPL7A, SORL1, HERPUD1, HSP90B1, TOP2A, SLC30A1, RNASE2, CD53, SEC61G, CMPK1, DYNLT1, BACE1, PRC1, PDIA6, VBP1, COA3, PSME2, GARS1, LAMTOR5, HNRNPA1P50, PRDX4, CNBP, COX17, COMMD3, BST2,
NDUFB1, NSA2, TARS1, RPL27AP6, RPL8, CALM2, HSD17B10, CNPY2, EID1, NDUFAF3, TUBB4B, GALNT7, ASNS, MX1, P3H1, UQCRFS1, SRP9, RPS27L, HLA-A

Down-regulated or lower (281):
SLC25A3, TRIM69, ATP5PB, LBR, HNRNPA2B1, MS4A3, PSMD3, ANP32E, XRCC5, RPLP1, H3P6, RPL24, VDAC2, MED13, GAPDH, GLO1, GOLGA7, NFYC, LOC728980, LAMP2, ALAS1, YME1L1, MYB, H2BC12, BRD3,
THBD, MYL6, DNAJC7, TMED5, DHRS9, GPX4, ALDH2, BRD2, GOLGA8EP, EIF3L, EIF5, SON, RLF, NOP53, LCP1, S100A8, PTENP1, COX6C, TRIP12, FAM111A, GTF2IP1, RNPEP, NCOA4, H3-3B, GOLGA8A,
NXT2, SUMO4, SATB1, PABPC1, OSTF1, ADI1, SERINC1, DDX21, NRDC, RTN3, UBB, CCT6A, ALDOA, ECHS1, RPLP0, NACC2, IDI1, ARPC2, DDX5, PPIA, WASHC2C, MT2A, ACTG1, CNN2, PPT1,
CAPZA1, RPL37, CCNI, PPIH, RPS4Y1, GHITM, BCAP31, SNRPE, CEBPA, S100A10, RPL30, FNTA, RBM15, CFD, NUCKS1, RAP1A, PPIE, RPL9, LOC643576, ERLIN1, SEL1L3, PLEKHB2, GPBP1L1, CYBA, GBE1,
KDM4A, ZMPSTE24, RPL11, RBM39, LSM3, LYST, NBPF15, WASHC2A, MYC, MATR3, AZIN1, PNRC2, TMSB10, EIF3H, PITPNB, LAMP1, TASL, EIF1, FTH1, TMSB4X, NUP43, CHMP5, ARID4B, DCP2, RPL34P27,
UFC1, CCNC, TNKS2, RALBP1, RPS13, MT1E, ACSL3, EDEM1, PSAP, GCLM, MAP1LC3B, HMGN3, SF3B1, LOC729030, NUCB2, POLR2B, ERBIN, NCAPD3, COX4I1, DNAJC2, MTDH, H2AC19, CAP1, HSD17B11, GFI1,
NCKAP1L, VIM, UPF2, HSPA8, PLAC8, SCD, UGP2, THOC2, ELANE, FDFT1, EIF4A2, RPS17, UBE4A, RPA1, ZNF706, MT1X, SLC35B1, BZW1P2, DENND10, SNX2, ARHGDIB, H3P16, MKNK2, TDRD7, EFR3A,
MCM6, OAZ1, SOD1, COPS2, SNX3, VAMP7, LGALS1, FDPS, MTHFD2, SRGN, CLTA, NBPF11, RPLP2, LAPTM5, NOTCH2NLA, RPL19, RPL23A, SARAF, ANXA4, YTHDF3, ALCAM, SUMO2, TAX1BP1, TMEM123, EIF4G2,
SMC1A, TALDO1, INSIG1, COQ8A, VLDLR, BCAS2, CSDE1, TST, PTPRO, PIKFYVE, NDUFC1, PUM2, TCP1, TENT5A, KARS1, STAT3, CAT, APLP2, PIGG, DLD, RBPJ, EIF3D, SDCBP, TPT1, EIF4A3,
LMBRD1, CDKN3, PTBP1, ATP6V1G1, ERGIC2, HSP90AA1, HNRNPK, SUMO2P3, HINT1, TXNIP, CTSG, PDCD6IP, LDHA, ATOX1, IRAK1BP1, TMEM59, PLEK, PRDX1, PRR13, ZFR, PTMA, CCR2, UBA52, FMR1, ARF1,
IRS2, TDG, PRTN3, RHOA, NPC2, POM121, LIMS1, PRPF3, PRPF40A, HMGN1, HERC2P2, ST13, PARP4, CFL1, SUZ12, BAZ1A, NSF, ATP5MF, CANX, AK2, YBX1, COX6A1, CLTC, FTL, YWHAZ,
IRF8, CTSZ, MSMO1, SRP14, IRF9, MYO1F
